Organism: Homo sapiens
Source: CM4AI KOLF21J CRISPRi Gene Perturbation Atlas, Harmonizome

Up-regulated genes (224):
ADGRE3, COG8, MYZAP, HBZ, SDR9C7, PARP3, POU4F2, PROX2, TMC3, RGS8, LYVE1, TMIGD2, IGF2, SPMIP2, PSMD8, ABCA1, CPO, ZNF417, TMPRSS4, TAS2R46, TRIM74, CMTM6, IL19, FAM161B, ASCL2,
CPSF4L, CARNS1, VAV1, C3orf80, ANKDD1A, SERPIND1, GFY, CETP, TBATA, PLET1, NPPC, SMIM14, SCNN1B, UTS2R, FAM81B, APBB1IP, RSBN1, DTHD1, TRIM55, CLCA4, TBX15, CTRB1, HAO2, LDHB, HACD3,
RGN, TNFRSF21, CPTP, CEP85L, CTXND2, PTGS2, GRIA2, ATP13A5, ELOF1, FOXC2, CRX, ASPA, FOXG1, ST6GALNAC2, SLC25A41, TOMM20, GSTA1, BCO1, CSTA, FNDC8, CFAP97D1, ADRA2B, P3H2, ABCA4, NXF2B,
HTR2A, ARL14EPL, MAS1, OR2AJ1, THOC7, ARID3C, CER1, SLC35G6, CMTM5, LGALS2, NAXD, KCNK1, SLC39A12, PRDM7, PLPPR3, DAPL1, EMCN, LHX3, FCMR, RGCC, LIFR, SPDYE2, WNT10B, PLGRKT, KY,
ADH6, CYP1A1, VMO1, WNT11, ACP4, TYR, GHRH, GFAP, CXorf58, GARIN5B, CYP4A11, PIP, CCDC116, NR1I3, CKMT1B, CCN5, LYL1, RBM48, BCL2L15, ASCL3, TAS2R10, DQX1, PROK1, PRODH2, HGD,
ZNF639, MEOX2, TRPV5, NME5, OR51M1, KCNA2, RRH, HAMP, NEUROD2, SLC39A1, RAC1, TIGIT, ZC3H12D, AKR1C2, LRRC70, RPL15, PSMB5, RD3, PMCH, GH1, RCE1, USP40, TSSK4, OR6F1, WNT3A,
DUSP8, OR5A1, UROC1, DHPS, CD19, CHRDL2, TBC1D3L, CD274, TMBIM4, RPP38, RAX, LIMS3, OR1L8, MAB21L2, ZNF358, DEFB108B, KCNF1, RPP40, KAZALD1, ARHGDIB, GALNTL6, KICS2, PLAAT4, DEPDC1B, STUM,
SLC7A4, THSD8, FSHR, MS4A15, ATP6AP2, LOC102723564, MOV10L1, GJA3, FHL3, NEUROD1, SFTPB, TSGA13, OR4D9, APOL6, AWAT1, CPA2, DMRTB1, SKA1, KHDC3L, ACKR5, CNTFR, SMC6, LOC124903372, EPN3, RDH14,
PCDHB7, LAMP2, DPP3, GSTM5, ASAH2, ERVV-1, PTGER4, SMIM22, MAGEA8, WDR87, PNLDC1, ABCA5, NUTM2D, SPX, CLN5, SAA1, HSPB7, CCL1, SMIM23, GAD1, C8orf48, OSR2, IL26, C1orf141

Silenced gene: SMIM15
